# creb1 22108299 lung lof mouse gpl1261 gds3660

Organism: Mus musculus
Source: Enrichr library TF-LOF Expression from GEO
Set type: genes differentially expressed after knockdown, knockout, mutation or overexpression of the named gene
Resource: http://www.ncbi.nlm.nih.gov/geo/

Up-regulated or higher (200):
4930486A15Rik 9530078B04Rik Abcg3 Adam10 Adamts12 Adrb3 AI593442 AI642124 AI836848 Anapc5 Angpt2 Api5 Arcn1 Arf2 Arfgef2 Arhgap29 Arl5b BB206010 BB227153 BB230700 Bcl2 Bdkrb2 BI794701 Blmh BM124834
Bpifa5 Brox Bzw1 C77776 Cacnb2 Cadm1 Ccn1 Ccnd2 Cd247 Cd3g Cd4 Cd5 Cdc42 Cirbp Clns1a Col12a1 Col4a6 Crkl Crlf3 Ctdsp2 Ctsw Cxcr3 Cxxc1 Cyth1 Ddx19a
Dkk3 Dpp8 Dpy19l3 Edn3 Egr1 Eif4a1 Emcn Epm2aip1 Esd Fam107b Fam114a1 Fbxo21 Fkbp6 Fmod Fmr1 Foxc1 Foxred2 Frs2 Fut8 Fzd7 G3bp2 Garin5a Gbp3 Gcc2 Gem
Ghr Gle1 Gm10052 Gm16793 Gpc6 H2-DMa H2-K1 Habp4 Herc6 Hmgb1l Hnrnpa1 Hspa9 Htr2c Hus1 Idua Ier5 Ifi203 Ikzf1 Il12a Il17d Il7r Irgm1 Itga8 Itsn1 Kcnq2
Khdrbs1 Kidins220 Klra18 Krtap12-1 Lax1 Lhx6 Lims1 Lin7c Lipa LOC100047957 LOC100504837 Lrrc17 Ltbp3 Mafb Magt1 Map4k5 Marco Mboat2 Mbtps1 Mef2c Meis2 Mepce Mier1 Mtmr1 Mtss2
N4bp2l2 Nectin3 Nkg7 Nol9 Nr3c1 Nudt16l1 Odf2 Otud1 Pak3 Pcbp2 Pdgfd Pex11b Phex Phf3 Phka1 Phka2 Pik3c2a Pik3r1 Plk2 Plk4 Pls3 Pom121l12 Pou2af1 Pphln1 Ppp1ca
Ppp3cb Prss23 Ptprcap Rab18 Rasgrp1 Rbbp4 Rhobtb1 Rnd3 Rnf157 Rps29 Rrm1 Rybp Scn3b Scn7a Sdf4 Slc27a3 Slc60a1 Slc6a6 Snrpd3 Sox4 Sp100 Srcap Srsf2 St3gal4 Stat4
Steap3 Tap1 Tcf3 Tfpi Tmem38a Tmem64 Tnks Traf3ip3 Trim8 Trpm7 Tubb4a Txk Ubac2 Ube2d2a Ube2d3 Ube2i Ugcg Usp24 Wdr6 Wls Xiap Zc3hav1l Zdhhc17 Zfp106 Zfp991

Down-regulated or lower (235):
AI746579, B3gnt7, B3galnt1, Lat2, AK013759, 4833420G17Rik, Map3k8, Ccdc141, Rcan2, B930012P20Rik, 4732496C06Rik, Strap, Cilk1, Raph1, AW209491, Ric1, Usp32, Gsk3b, Dbndd2, Rgs7bp, Tspan11, Rbpms, Cpne9, Ccnl1, Vnn1,
Map3k10, Tmem219, Asb13, Nap1l1, Rab4a, Ube2a, Rab6a, Mtg2, Acbd6, Ccr1, Sc5d, Trim39, Zfp979, Nampt, Ints15, BG070838, 5330421C15Rik, Trp53, Tmem250, Gnaz, Slc22a15, Kctd18, Klc4, Lrch3, Eif3a,
Ptov1, Kcnq1ot1, Gnl3l, Atp6ap2, Pigl, Ankrd16, Klhl5, Tmprss2, Ube3c, Klf10, Ighm, Sgip1, Cnot3, Xpnpep3, Rnf141, Kmt5b, BE630807, Ube3a, 2510022D24Rik, BG063922, Neurl4, 4930486L24Rik, 9530067D14Rik, Mafk, Kcnj15,
Kmt5a, Sphk1, AW541810, Tmem132a, Usp8, 5230400M03Rik, BM121819, C2cd2, Malat1, Gpkow, BB460876, Snhg7, BB818604, BG066842, BM197847, Abhd5, AU043006, BE946220, Zfp606, BG074662, Rassf2, Rala, Prrg1, Ddx3y, Rreb1,
Rbm33, Tcim, AW553627, AW555412, Ap2a2, A530020G20Rik, H2bc4, Ptp4a2, Egfl7, Txn1, Arhgef25, Tcirg1, Srr, Thoc1, H2bc24, BQ101405, BB362579, BM237980, Uba5, Bap1, Creld2, BB553796, 5033418A18Rik, Nxf1, BB121616,
H1f2, Zswim6, D530037H12Rik, Rbm39, Fam168a, Eif2s3y, BC021831, Dusp3, Nfyb, A130014A01Rik, C920008N22Rik, Dpp4, Senp2, BB206087, Lmna, Fam114a2, Brd8, Npc2, Mtmr3, Ddx39b, BM247709, Cripto, Igfbp6, Vwa3a, Ccdc71l,
Rnmt, AW545941, Uty, BB125181, Pikfyve, Egr2, Tmem230, AW554576, BM021574, BM232203, Dedd2, Luc7l, Rab12, Ccdc120, Eif5b, Zc3h7a, Ip6k2, Hps3, Nedd4l, AW909042, Kank3, C4b, BB040268, Mvd, BG076071,
Gas2l1, Lrrfip2, Mlec, H4c17, Samsn1, Whr1, Stc2, Purg, Kifc2, BB376163, Rabepk, Nol8, LOC100505087, Chkb, 6030400A10Rik, Mfap5, Bst1, Pcbp4, Ankrd54, Foxn2, BE954988, BI076747, Wdr12, Stx5a, Ankrd33b,
Col7a1, BM239037, B3gat3, Eps8l1, Emc7, Cenpt, Klhdc4, Stmn2, Ccdc22, 9630010G10Rik, Tdrd3, BF017989, Hax1, Arfgap3, Nop16, St7l, 8030447M02Rik, Cct3, AI852238, BG070998, 6720460K10Rik, Tceanc2, Rhpn2, Ctsh, Mat2a,
Tmem14c, Twf1, Pgd, Ercc5, Nucb2, BM210032, Ppm1h, Trabd, Synj2bp, Diaph1

Study: GDS3660
